# BRD-K67344967

Organism: Homo sapiens
Source: Harmonizome dataset LINCS L1000 CMAP Chemical Perturbation Consensus Signatures
Set type: small molecule perturbation
Association: gene-small molecule associations by differential expression of gene following small molecule perturbation
Measurement: gene expression by L1000 assay

Increased expression (54):
CDC42EP2, MAP4K4, ZDHHC6, KRT34, SLC2A6, CEBPE, SUZ12, NFATC4, NECAB2, DGCR5, ITPK1, DENND2D, GNA11, SOBP, SOCS7, CACNA1G, SCG5, ENTR1, POGLUT1, SLC27A3, CCIN, DRICH1, SHOX, NFKBIB, GPR12,
RSPH6A, ZFHX2, TMEM131L, GGTLC2, FJX1, TGFA, B3GALNT1, NLGN3, EPCIP, NPPA, RETN, KRT33A, UBASH3A, MTHFR, PRAMEF12, MYBPH, SSTR3, IGLL1, XIC, UBE3B, RPRD2, LHFPL6, SAV1, REN, LIPG,
IRF2BP1, ZNF556, CRLF2, FBXO11

Decreased expression (64):
ABCF1 PAFAH1B1 DHX16 IKZF1 SYNGR3 EXOC2 CLIC1 NUP153 NELFE IL3 MEF2C BCOR ZNF682 PRSS16 AOC3 CLEC2D IL9 MDC1 E2F3 ZNF141 RIPPLY3 ABT1 CSNK2B GVINP1 PFKFB3
ETS2 FILIP1L IFNG ZNF117 FLI1 RTCB ZNF345 EML1 PPP1R11 VHL ENGASE KIF16B LTB4R SLCO4A1 BMP4 LOX RPS4Y1 HTR1F IRAK3 SMIM14 FGF20 CXCL11 ANGPT1 ZNF184 PPT2
HS2ST1 IL2 SV2C ZNHIT6 CHSY1 ANKS1A IL5 RAPGEF4 NELFA DKK3 PTGER4 CUTA PCCA WFS1
